# 24hr dantrolene

Organism: Rattus norvegicus
Source: Enrichr library TG GATES 2020
Set type: genes differentially expressed in rat or human cells and tissues after a compound
Resource: https://toxico.nibiohn.go.jp/english/

Genes (413):
Chordc1, S100a8, Bcl6b, Nacc2, Nusap1, Stab2, Slc22a23, Atp2b2, Ttc13, Serpine2, Tacc3, Mturn, Sltm, Tubb6, Ptprf, Zfp655, Prrc2c, Pdgfrb, Ccnd2, Mthfr, Jun, Lrp1, Ramac, Fhl2, Pnisr,
Id2, Flna, Atosa, Ano6, Col5a1, Rig1, Dimt1, Fgl2, Eeig2, Tsc22d1, RT1-CE1, Ddhd2, Slfn5, Rbm39, Comp, Anxa2, Rhob, Spon2, Tubb5, Cblc, Cyp1a1, Cdc14a, Col14a1, Thrsp, Zfp292,
Zfp385a, Aurkb, Lrp5, Abcc8, Zdhhc2, Adamts9, Serpinh1, Abcc6, Ackr4, Fabp5, Swsap1, Mga, Racgap1, Trib3, Gtf2h1, Cdca2, Mgat4b, Cited2, GM13377, Cpt2, Apbb3, LOC100911221, RT1-S3, Htatip2, Pelo,
Acot4, Lrat, Tnfrsf11b, Cdc20, Cstf3, Tpm4, Tcf19, Cks1b, Rbl1, Sema6a, Cyp7a1, LOC100912167, Cmtm6, Eif1a, Acacb, Edil3, Senp2, ZNF436, PRSS43, Cyp4a1, LOC100911627, Cep170, Yrdc, Prss23, Rnf213,
Ppm1k, Isg15, Cgn, Slc35e3, Zfp770, Itga6, Mgat2, Acaca, Gnl3, Rbms1, Hnrnpa2b1, Bet1l, Gkap1, Ints6l, Pclaf, Preb, Rps6ka3, Vim, Cdca3, Gsta3, Aldh1l1, Arcn1, Fam89a, Hsp90ab1, Map4k4,
Cd82, Ticam1, Slc2a2, Hamp, Cav2, Rnpc3, Alg2, Bzw2, Ccnb1, Ccl21, Il33, Tmem39a, Palm2akap2, Cyp3a9, Dixdc1, Hltf, Mlec, Nfat5, Dnajb9, Cyp26b1, Oasl2, Bdh2, Slc25a23, Pygl, Herpud1,
Hmmr, Tagln, Dmxl1, Acp3, Gsr, Il1r1, Psmb8, Steap3, Timeless, Dusp6, Gria3, Pea15, Tubgcp2, Ccdc117, Tkfc, Apol7a, Tep1, Col1a2, Smtn, Omd, Paqr9, Avpr1a, Fbn1, Myadm, Ackr3,
Cdca8, Tnxb, Slc39a10, Cptp, Tnfrsf9, Aimp2, Pklr, Rrm1, Arhgap11a, Gclm, Actn1, Sack1d, Sv2b, Wapl, Inhba, Cyfip2, Ptprc, Spa17, Serpina7, Cyp1a2, Tspo, Zfp367, Rprm, Dcaf8, Krt19,
Scd, Tusc3, Mest, Creg1, Fstl1, Foxm1, Cyp8b1, Bbs2, LOC102547700, Igf2bp3, Glyat, Emp1, Lcmt1, Tomt, Homer1, Stab1, Ugt2b7, Ugt2b34l1, Tap1, Pla2g12a, Mcrip2, Sorl1, Ddx39b, Sgpl1, Nt5e,
Cyp2j10, Serpinb9, AMD2, Mdp1, Zfp207, Cyp26a1, Gclc, Col1a1, Nnmt, Srxn1, Dctpp1, Zfand2a, Pde10a, Ugt2b1, Cdk1, Rb1, Trim59, Angel2, Gtpbp4, Cpt1a, Bbs4, Acly, Ptger3, Saxo6, Mknk2,
Mx2, Abcb9, Mx1, Slc45a3, Pabpn1, Vsig10, Pdp2, Btg2, Gfra1, Myh10, TRIM34B, Bhlha15, Bub1, Rcn1, Daam1, Myl9, Aplp1, Igtp, Aurka, Mdm2, Gas6, Trmt61a, Rpa1, Plekhb1, Gmppb,
Eci1, Slc34a2, Fxyd6, Atf4, Igfbp2, Cdk2ap2, Slc43a2, Anxa1, Mis18a, Slc28a2, Pmepa1, Tcf7l2, Hycc2, Col5a2, Eif4ebp3, Rab6a, Anxa5, Slc2a5, Espl1, Top2a, Hnrnpu, Actr2-ps1, Arhgef19, Mki67, Abhd15,
Slc22a5, LOC100910237, Mbp, Itgb2, Wdr75, Macroh2a2, Lmnb1, Cnot6, Cdkl4, Lyve1, Mcpt1, Trib1, Filip1l, Foxp1, Tagln2, Anxa3, Rerg, Trim5, B4galt6, Rbm5, Alpl, Tom1l2, Bmyc, Kmt2e, Akap1,
Fads2, Ube2c, Amigo3, LOC100912093, Stx5, Glyatl2, Prnp, Hsdl2, Ifit3, Nampt, Slc22a4, Adgrv1, Hacl1, Loxl2, Prc1, Timm8a1, Plpp3, Lrp2, Tmem248, Thoc5, Gadl1, Tbc1d31, Knstrn, Arpp19, Cd5l,
Itga7, Xpot, Gstt3, Atrn, Aldh5a1, Mims2, Abtb3, Rnf208, Rbis, Cyp2c22, Igsf10, Tppp, Sh3yl1, Psmb9, Lgals3bp, Adora1, Cyp17a1, Hsph1, Cdkn2c, Bambi, Cenpf, Ssr3, Ufl1, Tnrc6b, Gls,
Aldh1a1, C1S1, Ccnb2, Col6a3, Txnrd1, Ahsa1, Nectin2, Arhgef37, Sox4, Tstd3, Slc13a4, Akr7a3, Rtn4, Kctd11, LOC100909928, Ect2, Fasn, LOC102555400, Snx10, Armcx4, Ccna2, Prkcb, Pttg1, Kif18b, LOC501038,
Slc17a3, Vangl1, Ccdc66, Zfp267, Zfp426, Ahnak, Fgr, Slfn3, Exosc5, Cdkn3, Spc24, Ugdh, Ech1
